Organism: Homo sapiens
Source: Enrichr library HDSigDB Human 2021
Set type: gene signatures collected for Huntington's disease research
Resource: https://www.hdinhd.org/

Genes (38):
- NEBL (nebulette)
- GPRIN3 (GPRIN family member 3)
- PSPC1 (paraspeckle component 1)
- VAT1L (vesicle amine transport 1 like)
- ZMYND11 (zinc finger MYND-type containing 11)
- TRIP12 (thyroid hormone receptor interactor 12)
- LGALS3 (galectin 3)
- DUS3L (dihydrouridine synthase 3 like)
- RAB14 (RAB14, member RAS oncogene family)
- ARMCX2 (armadillo repeat containing X-linked 2)
- KCTD8 (potassium channel tetramerization domain containing 8)
- USP38 (ubiquitin specific peptidase 38)
- DPYSL3 (dihydropyrimidinase like 3)
- CMPK2 (cytidine/uridine monophosphate kinase 2)
- AHCYL2 (adenosylhomocysteinase like 2)
- ACD (ACD shelterin complex subunit and telomerase recruitment factor)
- TSR2 (TSR2 ribosome maturation factor)
- GGNBP2 (gametogenetin binding protein 2)
- TNC (tenascin C)
- MTA1 (metastasis associated 1)
- CD70 (CD70 molecule)
- ACYP2 (acylphosphatase 2)
- SYNE3 (spectrin repeat containing nuclear envelope family member 3)
- FAM163B (family with sequence similarity 163 member B)
- SH3KBP1 (SH3 domain containing kinase binding protein 1)
- HMGB3 (high mobility group box 3)
- PSME2 (proteasome activator subunit 2)
- ACTB (actin beta)
- VAV1 (vav guanine nucleotide exchange factor 1)
- DENND4A (DENN domain containing 4A)
- TTF1 (transcription termination factor 1)
- CCDC82 (coiled-coil domain containing 82)
- WBP2 (WW domain binding protein 2)
- ASB6 (ankyrin repeat and SOCS box containing 6)
- PSME1 (proteasome activator subunit 1)
- ZC3H4 (zinc finger CCCH-type containing 4)
- PKIB (cAMP-dependent protein kinase inhibitor beta)
- NIFK (nucleolar protein interacting with the FHA domain of MKI67)

Set: Up-regulated Proteins In Cerebellum Of 10 Mon HD Q175 Mice Vs Q20 PXD005526
